Organism: Homo sapiens
Source: Harmonizome dataset Carcinogenome Chemical Perturbation Carcinogenicity Signatures
Set type: small molecule perturbation
Association: gene-small molecule perturbation associations by differential expression of gene following small molecule perturbation
Measurement: gene expression by L1000 assay

Increased expression (18):
ABCC5, UBQLN2, CXCL2, TIAM1, GPER1, CHMP6, MYLK, SFTPB, CARMIL1, RELB, MOK, HOXA10, PLSCR1, NOTCH1, STXBP1, NR1H2, GATA2, BFAR

Decreased expression (26):
- ZNF586 (zinc finger protein 586)
- UBE3C (ubiquitin protein ligase E3C)
- IARS2 (isoleucyl-tRNA synthetase 2, mitochondrial)
- CCDC86 (coiled-coil domain containing 86)
- TLR4 (toll like receptor 4)
- LDHD (lactate dehydrogenase D)
- CHMP4B (charged multivesicular body protein 4B)
- SLC35F2 (solute carrier family 35 member F2)
- PPOX (protoporphyrinogen oxidase)
- RBM15B (RNA binding motif protein 15B)
- EGF (epidermal growth factor)
- HMGCS1 (3-hydroxy-3-methylglutaryl-CoA synthase 1)
- EFCAB6 (EF-hand calcium binding domain 6)
- TMEM97 (transmembrane protein 97)
- RPS6KA1 (ribosomal protein S6 kinase A1)
- RNF167 (ring finger protein 167)
- MTOR (mechanistic target of rapamycin kinase)
- TMC5 (transmembrane channel like 5)
- DDB1 (damage specific DNA binding protein 1)
- SLC7A5 (solute carrier family 7 member 5)
- HLA-DMA (major histocompatibility complex, class II, DM alpha)
- TSGA10 (testis specific 10)
- PSG11 (pregnancy specific beta-1-glycoprotein 11)
- MAP4K4 (mitogen-activated protein kinase kinase kinase kinase 4)
- HACD3 (3-hydroxyacyl-CoA dehydratase 3)
- SEMA3E (semaphorin 3E)

Set: CRCGN014_HEPG2_24H:M22
ditiocarb-sodium-trihydrate 39.8 um perturbation at 24 h in HEPG2 (Carcinogenome)
